Organism: Homo sapiens
Source: Harmonizome dataset Carcinogenome Chemical Perturbation Carcinogenicity Signatures
Set type: small molecule perturbation
Association: gene-small molecule perturbation associations by differential expression of gene following small molecule perturbation
Measurement: gene expression by L1000 assay

Increased expression (22):
PTGS2, DFFB, ST3GAL5, MNAT1, DYRK3, PECR, TRIM13, ARID5B, TBX2, ACAA1, PANK4, ZBTB35, PLS1, CEP104, USP6NL, WRAP73, FIS1, HBB, CCNE2, LRRC47, NCK2, LYRM1

Decreased expression (12):
C2CD5, STUB1, CCNB1, SLC5A6, ETFB, UBE2A, WASHC4, SLC7A5, FOS, MRPL30, ACSS3, LEFTY2

Set: CRCGN017_MCF10A.WT.HP_24H:B05
DMSO perturbation at 24 h in MCF10A.WT.HP (Carcinogenome)
